Gene list: Broxyquinoline
Species: Homo sapiens
Database: Enrichr library LINCS L1000 Chem Pert Consensus Sigs
Set type: genes differentially expressed after treatment with a drug or compound
Resource: https://maayanlab.cloud/sigcom-lincs/#/Download

Up-regulated or higher (247):
ORM1, MRPL13, CXCL12, FNBP1, SET, CANX, GCLC, ESRP1, PID1, DLK1, NCOA3, IDO1, ILF2, PCLAF, TSPYL5, CALR, FGG, LIMK2, CCNG1, CEACAM1, TOB1, CLIC4, IL10RB, IDH2, SPARCL1,
AZIN1, TNS1, SAMD9, PRTN3, CP, SPTBN1, UBR5, GAS1, MFAP5, PEG3, HSPA4, RDX, MCM4, KAT6B, CITED2, C2CD2L, EFCAB14, THBS2, ASPH, UGP2, RAB11FIP1, SFTPC, SLC2A1, VCAN, ASRGL1,
MCFD2, FGA, IGFBP5, POLR2K, SERPING1, RGCC, BTG3, DDX3X, SEC62, PHKB, YBX3, RSAD2, CAV1, ENPP2, COL10A1, LGALS4, IQGAP1, TXNIP, ACYP2, TMEM47, CSDE1, NFE2L2, MLXIP, KPNA2, ANXA6,
LRRC40, TMPRSS4, SERPINA1, PDCD5, DSC2, C7, PFN2, ITM2C, DEPTOR, SRP72, EREG, SLC1A3, ADH1B, CGRRF1, GSTA1, ELAVL1, MAMLD1, RIDA, STAR, HSD17B6, SEC24C, BRD7, DIRAS3, YIPF5, PJA2,
CCND1, SMARCE1, EIF3M, ZC3H13, IGF1, UBXN7, STAT3, S100A8, ACTR2, GATA6, CFAP20, RBBP4, PRKACA, SORL1, CYP4B1, WT1, EYA2, SRSF1, MSL1, RBMS1, ME2, PURA, ADIRF, PPP1CB, PRKRA,
TPRKB, CD200, CD99, SFRP4, MRPL39, FGB, SFTPD, FUBP1, MAN1A1, VTCN1, RNF139, CCL8, EIF1AY, ZKSCAN1, PCSK6, ATP5PF, SCGB1D2, DEFB1, ZNF395, EPCAM, SPIN1, AKR1C3, SERPINE1, WIPF2, ELF1,
ESD, SLC26A2, CXCL10, GLG1, BCHE, ANKRD46, TRIM22, GAB2, SPP1, CLC, GNAI3, NMD3, GLS2, SLC39A6, CD164, HOXB6, FANCI, C1QBP, TRAM1, ALDH18A1, ZER1, GDE1, OXR1, CYB5B, TLE4,
B3GNT2, MYCBP, FXYD3, CPT1A, PLSCR1, GRHL2, HSP90AA1, TNNC1, PCYOX1, MGST3, GPNMB, RAB1A, SQOR, ANO1, GJA1, ICMT, AIDA, TXN, RPRD1A, ADA2, CLEC11A, HSP90AB1, RBP1, SLPI, MEST,
YWHAH, PLSCR4, PLPBP, GGH, GCH1, MYB, AK4, WASHC5, TMEM230, APOL1, TPM4, CDH11, PGRMC1, KTN1, CA2, RPP38, SELENOP, MPO, NUP133, RPF1, VSNL1, MEIS1, ATAD2, CPA3, DDX3Y,
RASSF2, PADI2, SFTPA2, RSL24D1, ATP5MC3, CALD1, TTF1, TOMM22, FADD, LRRFIP1, PLAGL1, PTGER3, SCGB2A1, SRRM1, STEAP3, IGFBP2, AREG, SELENOT, DYNC1I2, KLHL9, SPON1, ASPN

Down-regulated or lower (246):
ABCC3, ABCC4, ABHD17A, ACACA, ADARB1, ADGRE5, ADGRG2, ADGRG6, ADM, ADRB2, AGA, AQP3, ARF3, ARG2, ARMCX6, ARNT2, ATP6V0A4, AZGP1, BAZ2B, BCL2L1, BHLHE40, BIRC2, BIRC3, BLVRA, BMP2,
C2CD2, CAMK1, CAMKK2, CCL5, CD1E, CD36, CDKN2C, CEMIP, CFB, CGA, CHAC1, CHMP4A, CHST12, CLCN4, CLEC3B, CLGN, CNPY3, COL9A2, COL9A3, CPE, CRIP1, CRTAP, CRY1, CSRP2, CST6,
CSTA, CTNS, CTSH, CX3CL1, CXCL1, CXCL13, CXCL14, CXCL2, CXCL5, CXCL6, CXCL8, CYP1B1, DACH1, DCLK1, DDIT3, DDIT4, DKK1, DNAJA3, DNAJB1, DNAJB2, DUSP5, EFHD2, EFNB3, EML3, EMP3,
ETNK1, FAT1, FBN2, FCGBP, FOXF2, FSTL1, FYN, FZD2, G0S2, GCNT3, GEM, GGT1, GNG11, GPER1, GPR137B, GPRC5A, GPRC5B, GSTT1, HEXB, HEY1, HIF1A, HLA-DMA, HLA-DQB1, HMGCS1, HMOX1,
HOXC10, HSPA1A, IFI35, IGFBP6, IL13RA2, IL27RA, IL6, IL7R, INTS6, ITPR3, KCNJ16, KIT, KLRF1, KYNU, LARP6, LCN2, LDOC1, LGALS1, LGALS2, LGALS8, LIF, LOXL2, LPAR1, LPCAT1, LRP4,
LTBP3, LTF, LYPD1, LYPD3, LYZ, MAF, MARCKSL1, MAST4, MDK, MET, MGST2, MID1, MMP1, MSMB, MSMO1, MTRR, MYBL1, NDUFS6, NELL2, NFIL3, NKX3-1, NME3, NME4, NMU, NOTCH2NLA,
NPTX1, NXN, P3H2, PACSIN2, PANK2, PARP12, PDE4D, PDZK1IP1, PENK, PHKA1, PI3, PIK3IP1, PITPNC1, PLA1A, PLA2G4A, PLAC8, PLEKHA5, PLK2, PMM2, POMZP3, PPBP, PPIE, PPM1H, PRAME, PRKCZ,
PSMB9, PTGES, PTGS2, PTP4A2, QPCT, RABEP2, REG3A, RELB, RELN, RGS2, ROBO1, RTN1, S100A4, S100P, SC5D, SCML1, SDC4, SELE, SERPINB6, SFMBT1, SGPL1, SH3TC1, SIX1, SIX2, SLC25A16,
SLC35A3, SLC44A4, SLC47A1, SLC6A14, SLCO4C1, SNCA, SORBS3, SOX9, SPATA20, SPEN, SPHK1, SPOCK1, SPON2, SRGN, STK39, STXBP1, SULT1C2, SUSD5, TARP, TBL1X, TBX3, TCIRG1, TFPI2, TGFBI, TIMM22,
TM4SF1, TMC5, TNFAIP3, TNFRSF10B, TRAPPC3, TRIM8, TSPAN1, TTC38, TUBB2B, TYMP, UGCG, UPP1, VCAM1, VIM, WDR45, WFDC2, WIF1, ZBTB20, ZC3H12A, ZNF329, ZNF468
